GRK5 knockdown 96h HCC515
Homo sapiens, Enrichr library L1000 Kinase and GPCR Perturbations

Set type: genes differentially expressed after knockdown, knockout, mutation or overexpression of the named gene
Resource: https://clue.io/

Up-regulated or higher (300):
CALD1, GPR4, PTOV1, CCR1, EIF1, NEUROD4, PDE7B, ABO, PCDHGA8, MRPL40, FOXN3-AS2, ZNF124, IPPK, TBCA, ACSBG1, HEATR6, IFNA21, TOMM40, EPHA1, EPB41L5, CLCN2, VEGFB, TBC1D30, FIBP, FAM174B,
PTPRS, RPL21, PIERCE1, GNA11, KLHL9, SHC3, PRKRA, POLL, NTF3, GFOD1, GNB5, FHIT, TAF4, SH2D1A, SCAMP4, MMRN2, STAM, AGFG1, MAEA, IL21R, MANSC1, CCNO, MGAT4A, FRY, TBC1D22A,
LILRA5, STK25, AAMP, HNRNPUL1, ZNF212, XPNPEP3, APOL5, STX18, VAV1, COPS2, EFHD2, SLC15A1, TAC3, KATNB1, HGC6.3, CRHR1, QTMAN, PPID, TUBBP5, HPS6, C22orf31, TMC5, WDR13, FBXL5, MYO10,
POMC, DUSP26, ST8SIA5, PRRG3, RANBP17, CACNB2, CEP43, NOS1, VPS35, DYSF, SLC2A9, IGLV6-57, RPLP0, NKX2-5, RGS14, MTPAP, ESRP2, COX10, FLJ20712, MYOT, TPM2, LAT2, FAAH, IL16, SLC9A3,
IDUA, ERC2, TNXB, ACTR10, ELSPBP1, EPPK1, RALGPS1, PSME2, PTEN, AGAP2, CENPC, RPL23A, NAA10, GHITM, FAM193A, PRPF38B, TGFB3, PIK3CG, DDX28, ZFR2, MPDZ, TSGA10, DPH5, PLPPR2, IFT38,
CREBBP, EGLN2, LPO, ALK, EIF3M, COPS3, TSPO, COQ6, COL4A4, PAWR, PSEN2, ZYX, GREB1, SNX29, TFDP3, MERTK, PRKD1, ASCL3, ZNF629, TNRC6B, UBN1, GTF2IRD1, PLEKHM2, ANAPC2, MARK4,
MED9, LAMC3, CD93, WIPF1, PYGM, PPP1R12B, ASIP, LIMS2, NEU2, EPM2A, PRPF18, ATG10, SMAD4, METTL1, RPL37, CSN1S1, MYL3, FHL5, HRH2, LBX1, MTARC1, ACHE, ADGRL4, RAPSN, SERGEF,
RPL30, TUB, NPEPPS, DCLK1, MTHFD1, OR3A3, CNNM1, GOLGA2, DNAH9, ATAD2B, ST6GALNAC2, LINC00260, PI15, STX7, RGS10, TKT, FASTKD2, ATF6B, ADAM15, FSHB, PITPNA, ATP6V1D, TRMO, BICRA, UFSP2,
CACNA1S, MRPS18B, RPS10, NR2F6, ARHGAP26, GDPD5, CACNB4, XKR8, RPS29, PUDP, SREK1, GET3, CEP152, ST8SIA4, SRR, RPS19, NDST1, EEF1A1, POT1, VIPAS39, ABHD18, RBCK1, PTENP1, ZNF507, BOLA1,
RPL41, IL21, CLBA1, CASP5, CCL25, UQCRC2, CTBP2, PKD1P1, DEFB126, HLA-DMA, CLN6, PRPS1, CCNP, MYBBP1A, GCK, LAMP1, SARDH, GPRIN2, MB, CMKLR1, AP2S1, ZNHIT2, GLP2R, PICALM, TNNC2,
STARD13, VTI1B, INPPL1, TRAPPC2L, STXBP2, PCDH8, ACTB, TOP3A, TRIT1, ATXN7L1, IFIT2, CCT8, GPR173, AXIN1, SETDB1, FAT4, SIGLEC15, GSN-AS1, MAP3K6, ZNF44, EBF2, ZNRF4, TLE5, RPS6, BNIP1,
MBOAT7, SIRT5, ZSCAN16, UBQLN4, PARP6, HLA-DRB4, BRF1, TBC1D2, BLCAP, NPPB, SMG5, LMTK2, HPF1, HOMER2, BCAT2, ADAP1, MIPEP, RPS4X, STX3, GNAZ, ABL1, GPC1, FAM66D, ZNF140, CIB2

Down-regulated or lower (300):
ABCB1, ACADSB, ADAM22, ADAMTSL2, ADGRV1, AFAP1, AGXT, ANXA2, APC2, ARAF, ARCN1, ARFIP2, ARHGEF1, ASF1A, ASIC3, ASTN1, ATF5, ATP2A2, ATXN1, ATXN3, B3GAT1, B4GALT6, BMP8B, BTRC, C10orf88,
C3orf36, CA12, CAPN2, CARD10, CBL, CBLB, CCDC70, CD101, CD3G, CD44, CD63, CDK5R2, CDK6, CDO1, CHRD, CLEC4M, CLTC, CMKLR2, CNOT1, CNTNAP1, COA1, COL13A1, COL17A1, COL1A1, COPB2,
CSK, CT55, CT62, CTC1, CUL4B, CYP2C19, DCAF1, DDX4, DDX49, DESI1, DEXI, DGKA, DICER1, DNASE1L1, DOCK5, DRD4, EDC3, EFCAB11, EIF4G2, EIF5B, ELAC2, EPYC, ERAP1, ETNK2, ETV3,
EXT2, FBLN2, FBXL2, FBXO24, FBXO3, FGF1, FLRT1, FNBP4, FOLR3, FOXN2, FRK, FRMD4B, FUS, GABPB1, GABRG3, GID4, GJA8, GNAQ, GORASP2, GOT2, GPATCH3, GPR39, GRTP1, GTF2E2, GTF3C5,
GZMA, H2BC12, H2BC9, H3-3B, H3-4, H3C8, H4C2, H4C5, HABP4, HCCS, HHIPL2, HIF1AN, HIVEP1, HNF4G, HSPA1A, HTR1D, IBTK, IDI2-AS1, IDS, IK, IMPA1, IRGC, ITK, IZUMO4, JAK1,
JAK3, JUND, KDM4C, KEL, KIF21B, KIR2DL1, KIR3DX1, KRTAP5-9, LARGE1, LARP4, LIMA1, LINC00474, LINC00574, LINC00837, LNPEP, LOC100127886, LPAR4, LRP10, LRRC8E, LRRTM2, LY6G6E, LY9, LYZL6, MAP7D3, MAPK13,
MASP2, MEAK7, MIA2, MLL4, MOK, MUM1, MVP, MYD88, MYT1L, NCBP1, NCDN, NDFIP1, NFATC2IP, NFYA, NMNAT2, NOL10, NOL7, NOL8, NOX1, NR1I3, NRAS, NXPE4, OR10C1, OR2H1, OR7E19P,
OSBP, OTUD7B, P2RY10, P4HA1, PAGR1, PAK5, PATZ1, PDGFRA, PDIA4, PGS1, PHF1, PIGT, PKIA, PLAT, PLD1, PLEKHA8P1, PNLIP, POLR2J, POP4, POPDC3, PPARD, PPFIBP1, PPP1R3A, PPP2CB, PRDX6,
PRKAB2, PRRC2A, PSMD2, PTCD2, PTHLH, PTTG1IP, PTTG3P, PYY2, RABL6, RARS2, RASSF8, RECK, RECQL4, RESF1, RFPL3, RFPL3S, RGP1, RGS7, RHBDL1, RNF113A, RNF126, ROBO3, RPGRIP1, RRM2, RSU1,
RUBCN, RUSF1, SAP30, SBF1, SCN9A, SCRG1, SDC1, SEC22A, SEC61B, SEMA4G, SF3B2, SF3B3, SH3BGRL3, SH3BP1, SKP1, SLC1A1, SLC20A2, SLC25A20, SLC5A4, SLC6A4, SMARCA2, SMG6, SMUG1, SOX2, SOX30,
SPRYD7, SSRP1, STX2, SUMO2, TAOK3, TBC1D10B, TBC1D22B, TBC1D2B, TBR1, TCL6, TEX264, TGFB1I1, THYN1, TIPARP, TMED10, TMEFF1, TNFAIP1, TPTE, TRDN, TSC22D4, TSPYL2, TTI2, TTTY2, TUBA1B, TUBA1C,
USP11, UTF1, VEZF1, VIL1, WASF2, WDR55, WNT1, XIAP, XYLB, YIPF1, ZDHHC6, ZFP37, ZNF208, ZNF276, ZNF324, ZNF365, ZNF385D, ZNF391, ZNF45, ZNF460, ZNF484, ZNF557, ZNF609, ZNF8, ZSCAN2
